Organism: Homo sapiens
Source: Enrichr library LINCS L1000 Chem Pert
Set type: genes differentially expressed after treatment with a drug or compound
Resource: https://clue.io/

Up-regulated or higher (131):
- ACO2 (aconitase 2)
- ACTB (actin beta)
- ADH5 (alcohol dehydrogenase 5 (class III), chi polypeptide)
- ADRA2A (adrenoceptor alpha 2A)
- ADRA2B (adrenoceptor alpha 2B)
- AK2 (adenylate kinase 2)
- AKR1B1 (aldo-keto reductase family 1 member B)
- ALPG (alkaline phosphatase, germ cell)
- APOE (apolipoprotein E)
- AQP1 (aquaporin 1 (Colton blood group))
- ARHGAP33 (Rho GTPase activating protein 33)
- ARHGAP35 (Rho GTPase activating protein 35)
- ARID5B (AT-rich interaction domain 5B)
- ARIH2 (ariadne RBR E3 ubiquitin protein ligase 2)
- ARL6IP1 (ARL6 interacting reticulophagy regulator 1)
- ASPA (aspartoacylase)
- ATG9A (autophagy related 9A)
- ATP2B2 (ATPase plasma membrane Ca2+ transporting 2)
- ATP2B3 (ATPase plasma membrane Ca2+ transporting 3)
- ATP5F1D (ATP synthase F1 subunit delta)
- ATP6V0C (ATPase H+ transporting V0 subunit c)
- ATP6V1C1 (ATPase H+ transporting V1 subunit C1)
- ATRAID (all-trans retinoic acid induced differentiation factor)
- AURKA (aurora kinase A)
- BBX (BBX high mobility group box domain containing)
- BCLAF1 (BCL2 associated transcription factor 1)
- BMP7 (bone morphogenetic protein 7)
- C11orf71 (chromosome 11 open reading frame 71)
- C5 (complement C5)
- CACNG4 (calcium voltage-gated channel auxiliary subunit gamma 4)
- CACNG5 (calcium voltage-gated channel auxiliary subunit gamma 5)
- CACYBP (calcyclin binding protein)
- CARMIL1 (capping protein regulator and myosin 1 linker 1)
- CAV2 (caveolin 2)
- CBLB (Cbl proto-oncogene B)
- CCDC59 (coiled-coil domain containing 59)
- CCKBR (cholecystokinin B receptor)
- CCL18 (C-C motif chemokine ligand 18)
- CCL25 (C-C motif chemokine ligand 25)
- CCND1 (cyclin D1)
- CCR9 (C-C motif chemokine receptor 9)
- CD44 (CD44 molecule (IN blood group))
- CEP76 (centrosomal protein 76)
- CFH (complement factor H)
- CHD1L (chromodomain helicase DNA binding protein 1 like)
- CHD8 (chromodomain helicase DNA binding protein 8)
- CHMP1B (charged multivesicular body protein 1B)
- COIL (coilin)
- COL10A1 (collagen type X alpha 1 chain)
- COL19A1 (collagen type XIX alpha 1 chain)
- CPNE3 (copine 3)
- CREB3L1 (cAMP responsive element binding protein 3 like 1)
- CREBBP (CREB binding lysine acetyltransferase)
- CREM (cAMP responsive element modulator)
- CSNK2A1 (casein kinase 2 alpha 1)
- CST8 (cystatin 8)
- CTRL (chymotrypsin like)
- DDX3X (DEAD-box helicase 3 X-linked)
- DGCR11 (DiGeorge syndrome critical region gene 11)
- DHTKD1 (dehydrogenase E1 and transketolase domain containing 1)
- DICER1 (dicer 1, ribonuclease III)
- DLAT (dihydrolipoamide S-acetyltransferase)
- DNAI2 (dynein axonemal intermediate chain 2)
- DPM2 (dolichyl-phosphate mannosyltransferase subunit 2, regulatory)
- DUSP5 (dual specificity phosphatase 5)
- EN1 (engrailed homeobox 1)
- ESR1 (estrogen receptor 1)
- FBXL12 (F-box and leucine rich repeat protein 12)
- GABRB3 (gamma-aminobutyric acid type A receptor subunit beta3)
- GNS (glucosamine (N-acetyl)-6-sulfatase)
- GPR107 (G protein-coupled receptor 107)
- GPR22 (G protein-coupled receptor 22)
- HDC (histidine decarboxylase)
- HEMK1 (HemK methyltransferase 1, mitochondrial release factors N(5)-glutamine)
- HIGD2A (HIG1 hypoxia inducible domain family member 2A)
- HNF4G (hepatocyte nuclear factor 4 gamma)
- HOMER2 (homer scaffold protein 2)
- HSP90B1 (heat shock protein 90 beta family member 1)
- HYMAI (hydatidiform mole associated and imprinted)
- IGHM (immunoglobulin heavy constant mu)
- ITM2B (integral membrane protein 2B)
- JPT2 (Jupiter microtubule associated homolog 2)
- L1CAM (L1 cell adhesion molecule)
- LAMB4 (laminin subunit beta 4)
- LAP3 (leucine aminopeptidase 3)
- MELK (maternal embryonic leucine zipper kinase)
- MMP1 (matrix metallopeptidase 1)
- NALF2 (NALCN channel auxiliary factor 2)
- NEU2 (neuraminidase 2)
- NOTCH1 (notch receptor 1)
- OPRM1 (opioid receptor mu 1)
- OR2W1 (olfactory receptor family 2 subfamily W member 1)
- P4HTM (prolyl 4-hydroxylase, transmembrane)
- PAGR1 (PAXIP1 associated glutamate rich protein 1)
- PIGV (phosphatidylinositol glycan anchor biosynthesis class V)
- PLSCR2 (phospholipid scramblase 2)
- PLXDC1 (plexin domain containing 1)
- PRCP (prolylcarboxypeptidase)
- PRKAG2 (protein kinase AMP-activated non-catalytic subunit gamma 2)
- PSMD10 (proteasome 26S subunit, non-ATPase 10)
- RAB11FIP2 (RAB11 family interacting protein 2)
- RAB27A (RAB27A, member RAS oncogene family)
- REEP5 (receptor accessory protein 5)
- REG1CP (regenerating family member 1 gamma, pseudogene)
- REX1BD (required for excision 1-B domain containing)
- RNF19B (ring finger protein 19B)
- SH3BP5 (SH3 domain binding protein 5)
- SIRT3 (sirtuin 3)
- SLC26A1 (solute carrier family 26 member 1)
- SLC4A4 (solute carrier family 4 member 4)
- SLC4A5 (solute carrier family 4 member 5)
- SMNDC1 (survival motor neuron domain containing 1)
- TACR1 (tachykinin receptor 1)
- TCP10L3 (t-complex 10 like 3 (pseudogene))
- TMT1A (thiol methyltransferase 1A)
- TRMT5 (tRNA methyltransferase 5)
- UBQLN2 (ubiquilin 2)
- UTP14A (UTP14A small subunit processome component)
- ZNF586 (zinc finger protein 586)
- ZNF783 (zinc finger protein 783)
- ZNF787 (zinc finger protein 787)
- ZNF79 (zinc finger protein 79)
- ZNF839 (zinc finger protein 839)
- ZNHIT2 (zinc finger HIT-type containing 2)
- ZNHIT3 (zinc finger HIT-type containing 3)
- ZNHIT6 (zinc finger HIT-type containing 6)
- ZPBP (zona pellucida binding protein)
- ZRSR2 (zinc finger CCCH-type, RNA binding motif and serine/arginine rich 2)
- ZSCAN12 (zinc finger and SCAN domain containing 12)
- ZSCAN18 (zinc finger and SCAN domain containing 18)
- ZWILCH (zwilch kinetochore protein)

Down-regulated or lower (38):
- TSPAN6 (tetraspanin 6)
- ACAA1 (acetyl-CoA acyltransferase 1)
- ANKRD2 (ankyrin repeat domain 2)
- BABAM2 (BRISC and BRCA1 A complex member 2)
- FSHB (follicle stimulating hormone subunit beta)
- ENPP1 (ectonucleotide pyrophosphatase/phosphodiesterase 1)
- INTS9 (integrator complex subunit 9)
- GFER (growth factor, augmenter of liver regeneration)
- BTD (biotinidase)
- FAM182B (family with sequence similarity 182 member B)
- CDC14B (cell division cycle 14B)
- CDKL3 (cyclin dependent kinase like 3)
- FKBP14 (FKBP prolyl isomerase 14)
- AP3S2 (adaptor related protein complex 3 subunit sigma 2)
- SCAND1 (SCAN domain containing 1)
- DDX19A (DEAD-box helicase 19A)
- PLEKHH3 (pleckstrin homology, MyTH4 and FERM domain containing H3)
- NCR1 (natural cytotoxicity triggering receptor 1)
- NCOA3 (nuclear receptor coactivator 3)
- ECEL1 (endothelin converting enzyme like 1)
- FBXO5 (F-box protein 5)
- SLC27A3 (solute carrier family 27 member 3)
- CLINT1 (clathrin interactor 1)
- DAXX (death domain associated protein)
- H2BC8 (H2B clustered histone 8)
- CD7 (CD7 molecule)
- APEH (acylaminoacyl-peptide hydrolase)
- JMJD7 (jumonji domain containing 7)
- FZD9 (frizzled class receptor 9)
- ASAH1 (N-acylsphingosine amidohydrolase 1)
- BTF3P11 (basic transcription factor 3 pseudogene 11)
- GNA15 (G protein subunit alpha 15)
- CDK10 (cyclin dependent kinase 10)
- HBS1L (HBS1 like translational GTPase)
- ERBB2 (erb-b2 receptor tyrosine kinase 2)
- EGFR (epidermal growth factor receptor)
- GFPT1 (glutamine--fructose-6-phosphate transaminase 1)
- DCAKD (dephospho-CoA kinase domain containing)

Gene list: CPC006 A673 6H-BRD-K17140735-11.1
